# MGS80 Rat gastrocnemius tail suspension v untreated PMID 14715702

Organism: Rattus norvegicus
Source: Enrichr library SysMyo Muscle Gene Sets
Set type: genes differentially expressed in disease samples or models against controls
Resource: http://sys-myo.rhcloud.com/

Down-regulated or lower (15):
- Adnp (activity-dependent neuroprotector homeobox)
- Arl4a (ARF like GTPase 4A)
- Atxn7 (ataxin 7)
- Bcas3 (BCAS3, microtubule associated cell migration factor)
- D4A5Z3
- Ddx41 (DEAD-box helicase 41)
- Insr (insulin receptor)
- Nr2f2 (nuclear receptor subfamily 2, group F, member 2)
- Pex6 (peroxisomal biogenesis factor 6)
- Phax (phosphorylated adaptor for RNA export)
- Rps16 (ribosomal protein S16)
- Tmem178a (transmembrane protein 178A)
- Wdr89 (WD repeat domain 89)
- Zfand5 (zinc finger AN1-type containing 5)
- Zfp455 (zinc finger protein 455)

Study: PMID:14715702
